# RC3H1 SIRNA HEK293 HUMAN GSE68611 RNASEQ

Organism: Homo sapiens
Source: Enrichr library TF Perturbations Followed by Expression
Set type: genes differentially expressed after knockdown, knockout, mutation or overexpression of the named gene
Resource: http://www.ncbi.nlm.nih.gov/geo/

Up-regulated or higher (373):
AAGAB, ACADVL, ACSL3, ACTB, ACTG1, ACTN4, ACTR1A, ACTR2, ADAMTS1, AHCY, AK4, AKIRIN1, AKR1B1, AKT1, AKT2, AMD1, ANXA5, APH1A, APP, APRT, ARF1, ARF5, ARHGDIA, ARL6IP1, ATP2B1,
ATP5F1E, ATP5MC1, ATP6AP1, BAG6, BAX, BMI1, BRD2, BRD8, BTBD2, BTN3A3, C1QBP, CALM1, CALR, CAPNS1, CBX1, CBX3, CCAR2, CCDC117, CCNB1, CCNC, CCNG1, CD164, CDC37, CDK2, CDK4,
CEP43, CETN2, CFL1, CHCHD2, CIRBP, CKB, CKS2, COL4A2, COMMD4, COX6A1, COX6B1, COX7A2, COX7C, CST3, CTNNB1, CTPS1, CTSD, CWC15, CYB5R3, CYC1, DAZAP1, DAZAP2, DBNL, DDOST, DDT,
DDX27, DDX5, DHCR24, DHX37, DNAJA1, DPCD, DUS1L, DYNLL1, ECHS1, EDF1, EEF1A1, EFCAB14, EFNB2, EIF3G, EIF3I, EIF4A1, EIF4G2, EIF5, EIF5A, EIF5B, ELOB, ELP5, EMC10, ENO1, ENSA,
EPHA7, EPHB4, EPN1, ERGIC3, EWSR1, FARSA, FKBP8, FN1, FOXC1, FSTL1, FTH1, FUS, G3BP1, GABARAP, GALNT2, GAPDH, GAS1, GDI1, GLS2, GMNN, GNAS, GNB2, GNPAT, GNPDA1, GOLM1,
GPBP1L1, GPS1, GPX1, GRN, GSK3A, GUK1, H2AZ1, H2AZ2, H3-3A, H3-3B, HCFC1, HDGF, HDLBP, HERPUD1, HES4, HEXIM1, HIF1A, HLA-A, HLA-B, HLA-C, HMGA2, HMGN2, HNRNPA2B1, HNRNPA3, HNRNPAB,
HNRNPH2, HNRNPH3, HNRNPK, HNRNPM, HSBP1, HSD17B10, HSP90AA1, HSP90B1, HSPA8, HSPA9, HSPH1, ID3, ID4, IFT27, ILF2, ILF3, IRAK1, ITM2B, JARID2, JMJD8, KCTD12, KDM5B, KHDRBS1, KPNA2, KRR1,
LDHB, LMNB2, LRPAP1, LSM4, MACROH2A1, MAGED2, MAN1A1, MARCKSL1, MATR3, MAZ, MBD3, MDH2, MIER1, MORF4L1, MT-CO2, MT-CO3, MT-CYB, MT-ND1, MT-ND2, MT-ND4, MT-ND6, MTRNR2L1, MTRNR2L12, MTRNR2L8, MYH9,
MYL6, MZT1, NASP, NAXE, NBR1, NDUFV1, NHP2, NME2, NOC2L, NR2F1, NUBP2, NUDC, NUDT21, NUMA1, OAZ1, OS9, P4HB, PABPN1, PAF1, PAK4, PARK7, PDCD5, PDIA3, PDIA4, PDIA6,
PES1, PFN1, PGAM4, PGRMC1, PHB1, PIGT, PIN1, PINK1, PIP5K1A, PLXNB2, POLDIP2, POLR1C, POLR1G, POLR2E, PPAN, PPIB, PPP1R10, PPP2R1A, PPP4C, PPP6R1, PRDX1, PRDX2, PRELID1, PRKAG1, PSENEN,
PSMB4, PSMC4, PSMD8, PSMF1, PTBP2, PTOV1, RAB1B, RABL6, RAN, RANBP1, RANGAP1, RBM17, RBM3, RBM42, RBMX, RCN1, RCN2, RGPD6, RNF187, RNF40, RPL18, RPL19, RPL23A, RPL28, RPL29,
RPL36, RPL37A, RPL8, RPLP1, RPS10, RPS15, RPS16, RPS19, RPS2, RPS20, RPS21, RPS28, RPS29, RPS5, RPS9, RPSA, RUVBL2, RWDD1, SAMD4B, SERF2, SET, SFPQ, SGTA, SIRT2, SLC25A21,
SLIT2, SMARCA4, SMARCA5, SMARCB1, SNF8, SNRPB, SNX17, SOD1, SOX4, SRRT, SRSF3, SRSF5, SSNA1, STMN1, STRN4, SUMO2, SUPT5H, TBCB, TFDP1, TFRC, TIMM13, TLE5, TM2D3, TM9SF3, TMBIM6,
TMEM123, TMEM165, TMEM259, TMSB10, TMX1, TOMM40, TOMM6, TOP1, TPI1, TPM1, TPM4, TRIM28, TSPAN3, TTLL12, TUBA1A, TUBA1B, TUBA1C, TUBB2A, TUBB4B, TUFM, TWF1, TYMS, U2AF2, UBA1, UBA52,
UBB, UBC, UBE2S, UBL5, UBL7, UNC5B, UQCRQ, USF2, USP11, USP5, VIM, WDR1, WDR90, WNK1, XRCC6, YAP1, YBX1, YBX3, YWHAZ, ZIC2, ZNF146, ZNF185, ZNF703

Down-regulated or lower (227):
AARS1, ACACA, ADAM9, ADD2, AGO2, AHNAK, AK2, ALDH1L2, ANKHD1, ANKRD17, ANKRD52, ANLN, ANP32B, ANP32E, ASNS, ASS1, ATAD2, ATF4, ATP5F1B, ATXN7L3B, BIRC6, BLTP2, BRI3BP, CADM1, CANX,
CAPN2, CBX5, CCT5, CCT7, CD46, CEBPG, CKAP2, CMTM4, CNOT1, CRKL, DARS2, DDX17, DDX21, DDX39B, DDX3X, DHFR, DMKN, DNMT1, DSP, DYNC1H1, EEF1G, EIF1AX, EIF2B1, EIF2S3, EIF3B,
EIF3C, EIF3D, EIF3L, EIF4A2, EIF4B, EIF4G1, EIF4H, EIF6, EP400, EPRS1, ESD, FANCI, FBL, FOXRED2, FSCN1, GART, GK, GLO1, GLUD1, GNL3, GTF2H2, HACD3, HECTD1, HERC2P2, HMGA1,
HMGB1, HNRNPA1, HSP90AB1, HSPA1B, HSPD1, HUWE1, IARS1, IARS2, INSIG1, IPO5, IRS4, ITPR3, JAG2, KLHL15, KMT2A, KMT2D, KNTC1, KPNB1, LARP1, LARS1, LCOR, LIMS1, LUC7L3, MACF1, MAP1B,
MAT2A, MBNL1, MCM4, MCM6, MDK, MDN1, MKI67, MT-CO1, MT-ND5, MTATP6P1, MTHFD1, MTHFD2, MTR, MYC, MYH10, NARS1, NAT8, NCAPD3, NCKAP1, NCR3LG1, NOLC1, NOP56, NPM1, NPTX1, NSD1,
NUCKS1, NUCLEOLIN, NUFIP2, NUP133, NUP153, NUP155, NUP188, NUP205, NUP210, NUP50, NUP58, OGA, OGT, PA2G4, PABPC1, PAPOLA, PEG10, PHGDH, PHIP, PIEZO1, PM20D2, PRC1, PRDX3, PRKDC, PRPF8,
PRRC2B, PRRC2C, PSAT1, PTBP1, PTMA, PTP4A1, PTPN13, RAB7A, RACK1, RBMS1, RC3H2, RFC3, RGPD5, RNF213, RPL13A, RPL15, RPL17, RPL22, RPL23, RPL26, RPL27, RPL32, RPL36AL, RPL39, RPL4,
RPL41, RPL5, RPL7, RPL9, RPLP0, RPN2, RPS15A, RPS17, RPS18, RPS23, RPS24, RPS4X, RPS6, RRM2, RSL24D1, SCML1, SERBP1, SETD7, SF3B1, SLC16A1, SLC16A14, SLC1A5, SLC22A5, SLC25A5, SLC3A2,
SLC7A5, SMC1A, SMCHD1, SMG1, SON, SP1, SPAG9, SPEN, SRRM2, STC2, STIP1, TMPO, TOMM20, TRRAP, TSC22D3, TUB, UBR4, UCHL1, USP22, USP9X, VPS35, WDR3, XPOT, YARS1, ZCCHC12,
ZNF121, ZNF711

Study: GSE68611
